# BRD-K37312348_-666_A549_6.0_h_10.0_um

Organism: Homo sapiens
Source: Harmonizome dataset LINCS L1000 CMAP Signatures of Differentially Expressed Genes for Small Molecules
Set type: small molecule perturbation
Association: gene-small molecule associations by differential expression of gene following small molecule perturbation
Measurement: gene expression by L1000 assay

Increased expression (89):
- 1060P11.3
- A2M (alpha-2-macroglobulin)
- ALDOB (aldolase, fructose-bisphosphate B)
- ANPEP (alanyl aminopeptidase, membrane)
- ASPN (asporin)
- ATF3 (activating transcription factor 3)
- AZGP1 (alpha-2-glycoprotein 1, zinc-binding)
- BEX1 (brain expressed X-linked 1)
- BEX4 (brain expressed X-linked 4)
- BTG2 (BTG anti-proliferation factor 2)
- CALR (calreticulin)
- CD40 (CD40 molecule)
- CD52 (CD52 molecule)
- CD74 (CD74 molecule)
- CDKN1A (cyclin dependent kinase inhibitor 1A)
- CFB (complement factor B)
- CHMP4A (charged multivesicular body protein 4A)
- CILP (cartilage intermediate layer protein)
- COL11A1 (collagen type XI alpha 1 chain)
- CPA3 (carboxypeptidase A3)
- CPE (carboxypeptidase E)
- CRELD2 (CRELD disulfide isomerase 2)
- CRKL (CRK like proto-oncogene, adaptor protein)
- DENND1B (DENN domain containing 1B)
- DNAJB6 (DnaJ heat shock protein family (Hsp40) member B6)
- DPT (dermatopontin)
- DPYSL3 (dihydropyrimidinase like 3)
- EXT1 (exostosin glycosyltransferase 1)
- F11R (F11 receptor)
- FABP4 (fatty acid binding protein 4)
- FBLN1 (fibulin 1)
- FHL1 (four and a half LIM domains 1)
- FZD5 (frizzled class receptor 5)
- GPNMB (glycoprotein nmb)
- GRB7 (growth factor receptor bound protein 7)
- GREM1 (gremlin 1, DAN family BMP antagonist)
- GSTA1 (glutathione S-transferase alpha 1)
- H1-2 (H1.2 linker histone, cluster member)
- H2BC8 (H2B clustered histone 8)
- HIC2 (HIC ZBTB transcriptional repressor 2)
- HNRNPC (heterogeneous nuclear ribonucleoprotein C)
- HSP90AB1 (heat shock protein 90 alpha family class B member 1)
- HYOU1 (hypoxia up-regulated 1)
- IDO1 (indoleamine 2,3-dioxygenase 1)
- IFNAR1 (interferon alpha and beta receptor subunit 1)
- IFRD2 (interferon related developmental regulator 2)
- IPO13 (importin 13)
- IRF6 (interferon regulatory factor 6)
- MFAP5 (microfibril associated protein 5)
- MMP12 (matrix metallopeptidase 12)
- MMP2 (matrix metallopeptidase 2)
- MSMB (microseminoprotein beta)
- MXRA5 (matrix remodeling associated 5)
- NOX4 (NADPH oxidase 4)
- ORC1 (origin recognition complex subunit 1)
- PBX3 (PBX homeobox 3)
- PEG10 (paternally expressed 10)
- PPOX (protoporphyrinogen oxidase)
- PPP1R3C (protein phosphatase 1 regulatory subunit 3C)
- PTGS1 (prostaglandin-endoperoxide synthase 1)
- RCBTB2 (RCC1 and BTB domain containing protein 2)
- RGCC (regulator of cell cycle)
- RGS5 (regulator of G protein signaling 5)
- SERPINA3 (serpin family A member 3)
- SH3BGRL (SH3 domain binding glutamate rich protein like)
- SHB (SH2 domain containing adaptor protein B)
- SHC1 (SHC adaptor protein 1)
- SIRPA (signal regulatory protein alpha)
- SLC16A1 (solute carrier family 16 member 1)
- SLC25A1 (solute carrier family 25 member 1)
- SLC27A3 (solute carrier family 27 member 3)
- SLC29A1 (solute carrier family 29 member 1 (Augustine blood group))
- SLC5A3 (solute carrier family 5 member 3)
- SOCS2 (suppressor of cytokine signaling 2)
- SPOCK1 (SPARC (osteonectin), cwcv and kazal like domains proteoglycan 1)
- SPON1 (spondin 1)
- SPRY1 (sprouty RTK signaling antagonist 1)
- SULF1 (sulfatase 1)
- SUPV3L1 (Suv3 like RNA helicase)
- SUV39H1 (SUV39H1 histone lysine methyltransferase)
- SWAP70 (switching B cell complex subunit SWAP70)
- TMEM158 (transmembrane protein 158)
- TRIB2 (tribbles pseudokinase 2)
- VEGFA (vascular endothelial growth factor A)
- XIST (X inactive specific transcript)
- ZFP36L2 (ZFP36 like 2 zinc finger CCCH-type)
- ZNF395 (zinc finger protein 395)
- ZNF544 (zinc finger protein 544)
- ZNF586 (zinc finger protein 586)

Decreased expression (77):
NR1D2, CLU, EGFR, ETV1, ERBB2, EIF1AY, HSPA1A, GALNT12, RPL38, S100A2, DICER1, AGR2, HOXC10, LAPTM4B, ZBTB38, ANK3, RBM25, ADAM10, MAPK13, PLCB4, PAPOLA, IFI27, KDM5D, COCH, ZBTB20,
RCN1, HOXC6, DDX3Y, LACTB2, RPS11, BUD23, NETO2, ME1, ABCG1, CST3, OAS1, APOBEC3B, ATP1B1, RPL27A, PKN2, IKZF1, CRYAB, MSX1, CALM1, S100A11, GGH, CRIP1, DKK1, TFPI, PDZD8,
ADGRG2, NFIB, JPT1, CXCL8, CYBA, KLC1, CDKN1B, ITM2A, SRPX, BACE2, MED13L, AKAP7, SRSF11, KLF2, UGCG, CDKN3, CHPT1, SLC16A4, AKAP12, URI1, EIF5A, CA12, IGFBP6, IGF1R, UCHL1,
DDX17, DLC1
